# GSE200352_5_v_8_pparg_mouse

Organism: Mus musculus (genes given as human orthologs)
Source: Harmonizome dataset RummaGEO Gene Perturbation Signatures
Set type: gene perturbation
Association: gene-gene perturbation associations by differential expression of genes across RNA-seq samples from NCBI GEO
Measurement: gene expression by RNA-seq

f lf ko liver gender female hepatocyte specfic ppargamma 16 weeks control diet (34 weeks) disease state healthy mouse vs n ko liver gender male hepatocyte specfic ppargamma 16 weeks high fat diet (18 weeks) followed cholestrol fructose disease state non alcoholic steatohepatitis (RummaGEO, )

Increased expression (1424):
AAK1, ABCA5, ABCB10, ABCD1, ABCG1, ABCG2, ABHD12, ABHD4, ABHD5, ABI3, ABL1, ABLIM1, ABR, ACAP2, ACE, ACOT9, ACOX3, ACSL4, ACTB, ACTG1, ACTR2, ACTR3, ACVR1B, ACVRL1, ADAM10,
ADAM11, ADAM12, ADAM17, ADAM8, ADAM9, ADAMTS1, ADAMTS12, ADAMTS2, ADAMTS4, ADAMTS7, ADCY7, ADD1, ADGRE1, ADGRV1, ADH4, ADNP, ADNP2, AEBP2, AFF1, AFF4, AFTPH, AGAP2, AGFG1, AGO1, AGPS,
AGXT2, AHCYL2, AHNAK2, AIDA, AJAP1, AKAP10, AKT3, ALAS2, ALDH7A1, AMDHD2, AMMECR1, AMOT, ANAPC2, ANK3, ANKFY1, ANKRD27, ANKRD40, ANKRD40CL, ANO6, ANTXR2, ANXA2, ANXA3, ANXA5, ANXA7, AOX1,
AP1G1, AP2A2, AP2B1, AP3M2, AP5B1, APAF1, APBA2, APBB1IP, APELA, APLP2, APOA4, APOBEC1, APOBR, APOC2, APPBP2, APPL1, AQP4, AQP5, AQP7, AREG, ARF3, ARF6, ARFGAP3, ARHGAP1, ARHGAP11A,
ARHGAP17, ARHGAP18, ARHGAP19, ARHGAP22, ARHGAP25, ARHGAP26, ARHGAP27, ARHGAP30, ARHGAP9, ARHGEF2, ARHGEF5, ARL2BP, ARL4C, ARL5C, ARL6IP1, ARL6IP5, ARL8A, ARMC10, ARMC8, ARMCX2, ARPC2, ARPC5, ARPP19, ARSA, ARSB,
ASAP1, ASPH, ASPM, ATF3, ATF6B, ATG16L2, ATP1A3, ATP1A4, ATP6V1A, ATP6V1B2, ATP7B, ATP8A1, ATP8B4, ATXN10, ATXN1L, AURKB, AVL9, AXL, B4GALT5, BAHD1, BAK1, BASP1, BBX, BCL2, BCL6B,
BCR, BHLHE41, BLOC1S6, BLTP3A, BMAL1, BNIP5, BOC, BOK, BROX, BTAF1, BTBD3, BTC, C11orf86, C19orf33, C21orf91, C2CD4C, C2CD5, C3AR1, C6, C6orf132, C9orf72, CA13, CACNA1G, CACUL1, CALD1,
CALHM6, CALM3, CAMK2B, CAMK2D, CAP1, CAPG, CAPN1, CAPN2, CAPN8, CAPNS1, CAPZA1, CAPZA2, CARD11, CASP2, CASP9, CAST, CASTOR2, CBL, CBLN3, CBR3, CC2D1B, CCDC120, CCDC122, CCDC3, CCDC34,
CCDC71L, CCDC77, CCDC80, CCN1, CCNA2, CCNB1, CCNB2, CCNG1, CCR2, CCSER2, CD151, CD180, CD207, CD248, CD274, CD276, CD2AP, CD300A, CD36, CD48, CD53, CD5L, CD63, CD68, CD74,
CD83, CD84, CD93, CDC14A, CDC20, CDC42, CDC42BPA, CDC42BPB, CDC42EP1, CDC42SE1, CDC42SE2, CDCA2, CDCA3, CDCA4, CDCA5, CDCA8, CDH15, CDK1, CDK19, CDK6, CDKN1A, CDKN3, CDSN, CDT1, CEBPE,
CELF2, CENPC, CENPE, CENPF, CENPI, CEP170, CEP170B, CEP192, CFL1, CH25H, CHAF1A, CHMP2B, CHMP4B, CHMP4C, CHPT1, CHRM3, CIB3, CIITA, CIP2A, CITED2, CKAP2, CKAP2L, CKAP4, CLASP1, CLCN5,
CLDN1, CLEC12A, CLEC7A, CLIC5, CLINT1, CLIP2, CLN6, CLPX, CLSTN3, CLTC, CMKLR1, CMPK1, CMTM6, CNP, CNTNAP1, COBL, COL14A1, COL1A1, COL1A2, COL27A1, COL3A1, COL4A1, COL4A2, COL4A6, COL5A2,
COL5A3, COL6A6, COPS3, CORO1C, COX19, CPD, CPEB1, CPEB2, CPEB3, CPLANE1, CPNE3, CPNE8, CPXM1, CREB5, CRIM1, CRTC3, CRYBG1, CSF2RB, CSNK1D, CSRP1, CSTB, CTBP2, CTNNA1, CTNND1, CTSS,
CTTN, CTTNBP2NL, CX3CL1, CX3CR1, CXADR, CXCL16, CYB561, CYBA, CYBB, CYFIP1, CYLD, CYP2F1, CYP4F22, CYP7B1, CYRIA, CYRIB, CYTH4, DAAM1, DAB2IP, DACT3, DAG1, DAGLB, DARS2, DBNL, DCAF12,
DCK, DCP2, DCTN4, DDC, DDX1, DENND2B, DENND5A, DGKZ, DHRS9, DHX29, DHX32, DHX58, DIAPH1, DIP2A, DIP2B, DIPK2A, DLG5, DMXL2, DNAAF9, DNAH1, DNAJB14, DNAJC13, DNM2, DNMT1, DOCK1,
DOCK10, DOCK11, DOCK2, DOCK8, DOP1B, DPY19L1, DPY19L3, DSPP, DST, DTX4, DUOX2, DUSP4, DUSP8, DYNC1H1, DYNC1LI2, DYNLL2, DZIP3, E2F1, E2F2, E2F3, ECT2, EDA2R, EEF1AKMT1, EFCAB3, EFNB1,
EFR3A, EGR2, EHD4, EID1, EIF2AK3, EIF4E3, EIF4G3, ELF1, ELF3, ELF4, ELFN1, ELMO1, ELOA, ELOVL3, ELOVL7, EMILIN1, EML6, EMP1, ENC1, ENPP2, ENPP3, ENPP4, ENPP5, ENTPD2, ENTPD5,
EPB41L1, EPHB2, EPHX1, EPS8L2, ERBIN, ERCC3, ERLIN1, ERMP1, ESPL1, ESYT1, ETHE1, ETNK1, EVI5, EVL, EXO1, EXOC1, EXOC4, EXOC5, EXOC6, EXOC8, EXT1, EZH1, F2R, FAABTP, FABP4,
FADS6, FAM111A, FAM114A1, FAM124A, FAM131C, FAM185A, FAM186A, FAM220A, FAM241B, FAM3C, FAM78A, FAT1, FBN1, FBXL14, FBXL3, FBXO40, FBXW11, FBXW7, FCGR1A, FEN1, FERMT3, FEZ2, FGD1, FGD3, FGD4,
FHIP1B, FHL2, FIGNL1, FITM1, FKBP10, FLNB, FMN2, FMO5, FNBP1L, FNDC3A, FNDC3B, FOLH1, FOSL2, FOXM1, FRK, FRRS1, FRY, FRYL, FRZB, FUCA2, FYB1, FYB2, FZR1, G3BP2, GAB2,
GABRB3, GALC, GALNS, GALNT10, GAS2, GAS2L1, GAS7, GATM, GBE1, GCA, GCLC, GDF15, GFOD1, GFPT1, GGTA1, GHITM, GIMD1, GJB3, GLG1, GMCL1, GNA13, GNAI2, GNAQ, GNB1, GNG12,
GNPTAB, GOLM1, GPC1, GPNMB, GPR137B, GPR176, GPR39, GPT2, GRAMD1B, GREB1, GRK6, GSAP, GSK3B, GSKIP, GSR, GTSE1, GYG1, HABP4, HACD4, HAUS8, HCFC1, HCLS1, HCN2, HCRTR2, HDAC4,
HEATR5A, HERC3, HERC4, HERPUD2, HEXA, HIP1, HIPK2, HIVEP1, HK1, HK2, HLA-DMA, HLA-DQA1, HLTF, HMMR, HNMT, HPGDS, HPRT1, HRH1, HSPA4L, HSPBAP1, HUWE1, IER5, IFIH1, IFIT2, IFNGR1,
IGF2R, IGSF1, IGSF10, IGSF11, IGSF6, IHH, IKBKE, IKBKG, IKZF1, IL10RA, IMPACT, INAVA, INPP5D, INPP5J, INSIG2, IPO9, IQGAP1, IRAK1, IRF5, IRF8, ISM1, ITFG1, ITGA9, ITGAL, ITGAV,
ITGAX, ITGB1, ITGB2, ITGB5, ITM2C, ITPRIPL2, IVNS1ABP, JAK1, JAK2, JPT2, JUN, JUND, KAT6B, KCNAB2, KCNJ2, KCNK13, KCP, KCTD12, KCTD17, KCTD20, KCTD9, KDM4C, KIAA0825, KIDINS220, KIF16B,
KIF18B, KIF21B, KIF22, KIF3A, KIF3B, KIF4A, KLC2, KLF3, KLHDC10, KLHL11, KLHL8, KMT5A, KNL1, KNSTRN, KPNA4, KPNB1, KRT20, KRT8, KSR2, KY, LAD1, LAMA3, LAMC1, LAMP1, LAPTM5,
LARGE1, LASP1, LBH, LCP1, LCP2, LDHD, LEO1, LEPROTL1, LFNG, LGALS1, LGALS3, LGALS3BP, LGALS8, LGALSL, LGMN, LIG4, LIPA, LITAF, LIX1L, LMBRD2, LMO2, LMO4, LNX2, LONRF3, LOX,
LOXL1, LPCAT1, LPCAT2, LPIN3, LPL, LRBA, LRCH1, LRP12, LRRC8B, LRRK1, LRTM2, LUM, LUZP1, LY6D, LY6E, LY9, LYN, LYNX1, MAD2L1, MAGI2, MANBA, MAP2K1, MAP3K1, MAP3K14, MAP3K20,
MAP4, MAP4K1, MAP4K3, MAP4K5, MAP7, MAP9, MAPK6, MAPK9, MAPKAPK2, MAPRE1, MAPT, MARCHF1, MARCHF8, MARCKS, MARK2, MAS1, MAST2, MATK, MATN2, MBD2, MBNL2, MCL1, MCM2, MCM3, MCM4,
MCM5, MCM6, MCUB, MCUR1, MDFIC, MEGF8, MELTF, MEST, MEX3C, MFAP2, MGAT4A, MGAT5, MGST1, MICAL2, MICU2, MID2, MIDN, MIS18BP1, MKI67, MLEC, MLKL, MLST8, MMP12, MMP15, MMP2,
MMS22L, MOB1A, MOB1B, MOB3B, MOCOS, MOGAT1, MPP1, MRC2, MRGPRE, MRPL16, MRTFB, MS4A4A, MS4A7, MSANTD4, MSN, MSR1, MTA3, MTCL2, MTHFD2, MTMR2, MTMR6, MTNR1A, MTR, MXD4, MYBL1,
MYEF2, MYH10, MYH15, MYH9, MYO10, MYO1C, MYO1F, MYO5A, MYO9B, MYOF, NACC1, NAF1, NALF2, NBEAL1, NCAM2, NCAPD2, NCAPG, NCAPG2, NCF2, NCF4, NCKAP1, NCKAP1L, NCOA3, NCOA7, NDFIP2,
NECAB1, NECTIN1, NECTIN4, NEDD9, NEK2, NEK6, NET1, NEURL3, NFAM1, NFATC2IP, NFKB1, NFKB2, NFKBIE, NHP2, NHSL1, NIBAN1, NIBAN2, NID1, NIN, NIPA1, NIPAL3, NLN, NNT, NOD1, NOS2,
NOTCH1, NOTCH2, NOX4, NPTN, NRAS, NRG1, NRIP1, NRROS, NSD2, NSF, NUAK1, NUDT4, NUP214, NUP98, OCIAD2, OIP5, OLFM2, OLFM3, OLFML3, OLIG1, OMD, ORMDL1, OSBP, OSBPL3, OSBPL8,
OTUD7B, OTULINL, OXCT1, OXR1, P2RY13, PACS2, PAFAH1B1, PAK1, PAK2, PAK4, PAPSS1, PARD3B, PARD6B, PARP11, PARP12, PARP4, PARVA, PARVG, PASK, PATJ, PAWR, PBK, PCDH17, PCM1, PCNX4,
PCYOX1, PCYT1A, PDCD1, PDCD6IP, PDE6D, PDGFA, PDGFB, PDGFRB, PEAK1, PELI1, PEPD, PGAP6, PGGT1B, PGM1, PGM3, PHC2, PHF13, PHF20, PHF20L1, PHF6, PHLDA2, PHLDA3, PHLDB3, PHOSPHO1, PIEZO1,
PIGQ, PIGT, PIK3C2A, PIK3CG, PIK3R3, PIP4K2A, PIP4K2C, PIP4P2, PIP5K1C, PITPNM1, PKM, PKP4, PLA2G4A, PLAU, PLCE1, PLCG2, PLD4, PLEC, PLEK, PLEKHA1, PLEKHB2, PLEKHF2, PLEKHG1, PLEKHM1, PLEKHM3,
PLEKHO2, PLK2, PLK4, PLXDC2, PLXNA1, PLXNA2, PLXNA4, PMEPA1, PNKD, POLK, POLR2A, PPARG, PPFIA4, PPFIBP1, PPL, PPM1F, PPM1H, PPP1R18, PPP1R9A, PPP1R9B, PPP4R1, PPT1, PRC1, PRDM1, PREX1,
PRKCD, PRKCI, PRKG2, PRMT2IP, PROS1, PRPF19, PRRC2A, PRRC2B, PRRG4, PRRX1, PRUNE1, PSAP, PSAT1, PSD4, PSMA1, PSMA4, PSMD11, PSMD14, PSMD2, PSMD8, PSME4, PTAFR, PTCHD1, PTGFRN, PTGIR,
PTK2, PTP4A2, PTPN21, PTPRA, PTPRC, PTPRE, PTPRF, PTPRJ, PYROXD2, QKI, RAB11FIP3, RAB31, RAB32, RAB35, RAB3IL1, RAB7B, RAB8B, RABEP1, RAD50, RAD9A, RALA, RALGAPB, RALGPS1, RAP1B, RAP2B,
RAP2C, RAPGEF2, RARRES1, RASA1, RASA2, RASA4, RASSF3, RASSF8, RB1, RBBP8, RBL1, RBM24, RCAN1, RCC2, RCOR1, RECQL, REL, REST, REXO2, RFC1, RHBDF2, RHOQ, RHOU, RIGI, RIN2,
RIPOR1, RLIM, RNF11, RNF125, RNF180, RNF19B, RNF213, RNF34, RNF44, ROBO1, ROCK2, ROGDI, RP2, RPS6KA3, RPS6KC1, RPTOR, RPUSD1, RRAGC, RRAGD, RRAS2, RUFY1, RYBP, S100A10, S1PR2, SACK1A,
SACK1F, SAE1, SAMD10, SAMD4A, SAMD4B, SAMD8, SAMD9L, SAMTOR, SCAMP5, SCARA5, SCP2, SCUBE1, SDC3, SDCBP, SEC14L1, SEC22B, SEC24D, SELE, SELENOF, SELENON, SEMA4D, SENP5, SEPTIN10, SEPTIN11, SERINC2,
SERINC5, SERP1, SESN3, SETD7, SETX, SGMS2, SGO2, SGPL1, SGSM2, SGTB, SH3BP2, SH3D19, SH3KBP1, SH3PXD2A, SH3PXD2B, SHANK2, SHCBP1, SHISA6, SHKBP1, SHROOM3, SHTN1, SIAE, SIGLEC1, SIRPA, SKA1,
SKA2, SKAP2, SLA, SLAMF7, SLAMF8, SLC10A2, SLC11A2, SLC12A4, SLC12A6, SLC15A3, SLC15A5, SLC18A1, SLC19A3, SLC1A4, SLC26A2, SLC29A3, SLC2A1, SLC2A10, SLC35D1, SLC35D4, SLC35E3, SLC35F2, SLC35F5, SLC36A4, SLC37A2,
SLC39A11, SLC41A2, SLC43A2, SLC45A4, SLC48A1, SLC67A2, SLC6A4, SLC6A6, SLC6A8, SLC7A8, SLC8A1, SLCO3A1, SLK, SMAD2, SMAD4, SMAP1, SMARCA4, SMARCD1, SMC2, SMC4, SMCR8, SMO, SMOX, SMPD3, SMPDL3A,
SMURF1, SNAP23, SNAPIN, SNN, SNRPN, SNTB1, SNTB2, SNX18, SNX20, SNX29, SNX4, SNX7, SOAT1, SOCS6, SOCS7, SORBS1, SORBS2, SOX13, SOX4, SPAG9, SPARC, SPATS2, SPATS2L, SPDL1, SPECC1L,
SPG11, SPG7, SPI1, SPINK1, SPON2, SPPL2A, SPPL3, SPRYD3, SPSB4, SPTAN1, SPTBN1, SPTLC2, SQSTM1, SRC, SRD5A1, SRD5A3, SRGAP2, SRPK2, SRXN1, SSC4D, SSC5D, SSH1, SSTR2, ST3GAL3, ST7,
ST8SIA6, STAM2, STEAP4, STIL, STING1, STK10, STK17B, STK24, STMN1, STOM, STON1, STON2, STRADB, STRBP, STRN, STX7, STXBP3, STXBP4, SUGCT, SUSD4, SVIL, SWAP70, SYK, SYNE1, SYNJ1,
SYNJ2, SYT12, SYTL4, TAB3, TAFA5, TANC1, TANC2, TBC1D5, TBCK, TC2N, TCF7L2, TCHH, TDRD7, TEAD1, TEKT5, TEP1, TES, TGFA, TGFB1, TGFBR1, TGFBR2, THBS1, THBS4, THEM6, THEMIS,
TICAM2, TIFAB, TIMP1, TIMP2, TINAG, TJP2, TLCD5, TLE3, TLN1, TLNRD1, TLR1, TLR3, TLR4, TLR6, TLR8, TLR9, TM9SF3, TMC6, TMC7, TMCC3, TMEM106A, TMEM123, TMEM176A, TMEM176B, TMEM184B,
TMEM229B, TMEM260, TMEM43, TMEM45B, TMEM65, TMEM71, TMEM86A, TMIGD1, TMOD3, TMPO, TMTC3, TNFAIP1, TNFAIP2, TNFAIP3, TNFRSF11A, TNFRSF14, TNFRSF19, TNFRSF21, TNIP1, TNKS, TNPO1, TNS3, TOP2A, TOP3A, TOPBP1,
TOR1AIP1, TOR4A, TPD52, TPM1, TPM3, TPMT, TPR, TPRN, TPST2, TPX2, TRAF3, TRAK2, TRAM2, TRAPPC8, TREH, TREM2, TRERF1, TRIM2, TRIM29, TRIM44, TRIM59, TRIP11, TRMT6, TRPS1, TRPV2,
TRRAP, TSC22D1, TSPAN17, TSPAN9, TTBK2, TTC39A, TTC7B, TTF2, TTLL12, TTYH3, TUBGCP4, TULP4, TUT7, TWSG1, TXNRD1, UAP1L1, UBA5, UBAP1, UBD, UBQLN2, UBXN4, UCHL1, UCP2, UGDH, UHRF1,
ULK2, UNC13B, UNC5B, UNKL, UPP1, UPRT, USP12, USP14, USP24, USP32, UTRN, VANGL1, VASH1, VASN, VASP, VAV1, VCL, VCP, VEPH1, VILL, VPS13C, VPS18, VPS26C, VPS35, VPS37C,
VPS41, VPS8, VSIG8, VSIR, VWA5B2, WAS, WASF2, WASHC2C, WASHC4, WASHC5, WDFY2, WDFY3, WDFY4, WDR1, WDR44, WDR6, WDR7, WFDC3, WIPF1, WIPF3, WNK1, WNT5A, WNT7A, WWC2, WWP2,
WWTR1, XDH, YKT6, YTHDC2, YWHAH, YWHAZ, ZBTB33, ZBTB4, ZC3H12C, ZEB2, ZFAND2A, ZMAT3, ZMIZ1, ZMYM4, ZNF367, ZNF518B, ZNF608, ZNF644, ZNF652, ZNF704, ZNF710, ZNRF2, ZSWIM4, ZWILCH

Decreased expression (1200):
ANG, MRPL24, EIF4B, CTXND1, DGAT1, ATP5ME, ARL6IP4, IPO8, FBXW2, APBB3, ULK1, CLK4, CHCHD5, NOPCHAP1, ATP5PO, SDHD, SRSF2, UPF3B, SUB1, PLBD1, LRATD2, SYCE2, FMO2, SGIP1, NDFIP1,
HACL2, RPS25, TMEM179B, CD99L2, GYS2, PCK1, ACTR8, ERGIC3, TFCP2, THAP1, TAFAZZIN, PGPEP1L, SERPIND1, DFFA, PCBD2, CXXC1, RIMS4, BPHL, MMAA, TFAP4, HAAO, COX7C, MAIP1, ZNF768, CECR2,
AMBP, PHKG2, POLE4, MRPL28, EBP, SLC6A13, IDH3G, CMC1, FMC1, NDUFB11, AGAP3, SOD1, FREY1, DCAF6, ADGRF1, ACBD6, KIZ, IGFALS, STK11, SCAP, RPL23A, FUOM, HABP2, DMRTA1, NSUN5,
SRSF11, ORMDL2, SV2C, EIF3H, MROH2A, GCSAM, PXMP4, NCALD, SHB, ZNF579, TM7SF2, F12, UTP3, ZNF263, ZNF511, ACP3, SART1, RPL26, CDC26, BRI3, IDH3B, QPCT, PYM1, ZNF219, TMEM234,
GAMT, LIMS2, ATG3, PRKAG1, SLC16A11, CYP2E1, RPS24, NDUFAF2, UCK2, RPS23, RPL18, TAF8, PCSK5, RPL19, CRCP, RPS7, TXLNG, PHETA1, COQ10B, PFDN2, RP9, RFK, KLKB1, DIDO1, SLC38A6,
HPN, RPL3, NISCH, MMAB, PHB2, SIRT3, PPOX, ANAPC13, IK, PRDM9, GUCY2C, SLCO4A1, CHCHD7, ZNF23, COX7B, RPS16, CTSF, JOSD2, PRDX5, CAPN10, UBQLN4, DCDC2B, AP4M1, RPL32, PEX16,
ALAD, LENG8, ANKRD24, CREB3L3, CD7, CBS, NDUFS3, ATP5MF, ZNF606, APOA5, AAMDC, ATP5PF, TST, MTFP1, KLHL25, CANT1, HOPX, GAA, EBPL, PTS, KXD1, ANGPTL4, CRY2, ACOT12, RPSA,
PIPOX, CDX4, MRPS26, CRLS1, ALDH16A1, LYRM4, HNRNPL, CISD3, RPS2, IMPDH2, ECI1, CSNK2B, RPL29, AADAC, KCNRG, SMIM8, SFXN2, SFT2D1, B4GALNT1, CD320, IKBKB, TACR1, TMEM278, RPL27A, FGL1,
C11orf71, SLC39A14, FAM193B, FXYD1, MAP6, SLC4A9, ST3GAL6, PFDN6, NDUFAB1, MRI1, AKAP8, DPCD, SLC25A3, CYP39A1, COX7A1, ADTRP, COX4I1, POP5, DALRD3, RNASE4, TMEM219, AFG3L2, PORCN, RAB30, TOMM40,
OGFOD2, TXN2, RPS29, RTRAF, PLPP5, ZCWPW1, IL15RA, MPST, LEPR, NRN1, CMBL, KHDC4, A1CF, RPL14, NAPRT, SLC25A27, DCT, NGRN, CCDC97, SIRT2, ACTR6, TOMM7, TMEM25, BTD, FBRSL1,
ELOF1, TERF1, CYTH1, RANBP3, TFR2, ERP44, NAXD, ITIH2, MARF1, CLK3, ALG1, VKORC1, RPL34, NT5E, ZNF653, MRPS9, CNST, CYP17A1, PPDPF, SNAI3, CUX2, KARS1, FBL, PHYKPL, MRPS16,
GCKR, TAF4, PLPPR2, UTP11, NDUFB4, KLF1, TSEN34, CD302, EEF2, ECH1, RABGGTB, ADCK2, GALT, TMEM183A, APOC3, COX6B1, RNASEK, ADH7, F7, HHIP, GLRX3, SLC35A1, PUF60, RPL30, LHPP,
RPS17, SLC10A1, SLC35G1, NDUFA9, SURF2, MCRIP2, HNRNPC, GCDH, SLC25A15, ZSCAN26, TBP, PA2G4, ABHD6, NUDC, RGS16, DIO1, DCPS, AOPEP, LEAP2, AFP, CPSF6, NAA80, SERPINF1, SERBP1, TMT1B,
MYCL, PIGL, POLR2C, NACA, HYAL2, BANP, TOP3B, NRBP2, HSD17B6, EIF3E, NFIA, VAMP2, CALCOCO1, CCNO, IAH1, SLC2A8, CDCA7, PAXBP1, PNPLA2, ZNF444, SNRPA, STK16, HGSNAT, GJB1, MCEE,
TCF24, HNRNPD, GZF1, HAL, TTR, CDK2, EEF1G, SLCO2A1, GPR108, MPC2, MRPL30, PON1, SDS, MTIF3, FMO1, PRORP, DAPK3, PPP1R37, DDB2, EIF3D, SIL1, PMM2, CFAP77, NIPAL1, UIMC1,
RPL36, FETUB, STARD10, MTARC2, SLC16A4, DPYS, CLK2, ZBTB48, CLCC1, PGLS, ATP13A1, MTRES1, MOGS, TSPAN33, ABCD4, RPL36A, RPS26, SLC16A10, GSTO1, APOH, ENDOG, DISP2, DOHH, TM6SF2, RPL22,
HRG, RBP4, ETFB, IGIP, APOA2, ELL, EIF3K, MRPL12, DTD1, RPL9, OAZ1, FGB, UQCRFS1, SLC12A9, TENT5A, SOAT2, TOMM40L, PRKCSH, FKBP4, POLR1D, DNAJC15, PHF7, WDCP, NDUFV3, NDUFC2,
TXNIP, TRIM11, RSL24D1, RCL1, PLAAT3, PRELID3B, RPL8, LARS2, ADPRM, MLYCD, GSDME, NDUFA8, CLPP, SLC43A1, HNRNPDL, EIF2S3, MRPS31, FGG, MAU2, RPL17, PSMB1, TEDC2, DCXR, RAB4A, ANKZF1,
C8orf88, EEF1A1, CCDC191, CFAP68, GPR137C, ZPR1, SRSF1, FCGRT, MRPS17, NDUFB9, ASGR2, CIAO3, FKBP2, RPL13A, ADH1C, SLC25A22, DUSP28, SNED1, AVPR1A, BRD3, ATP5F1E, LUC7L2, DAZAP1, CSMD3, PLA1A,
ELMOD3, ITIH4, GCHFR, PEMT, TM2D2, SSBP1, TRAPPC5, ALG11, RARRES2, RPLP0, JCHAIN, TFPT, ZC3H8, RPL13, SMARCB1, FDX2, RPLP2, SNRNP48, CNTROB, SLC8B1, PROSER2, CNPY2, CHCHD3, NR1I3, PLA2G12B,
RBM8A, RALGAPA2, SF1, WNT2B, PSMB6, PEX39, CHCHD2, ATRAID, IRF3, TTLL13, EPB41L4B, IGFBP2, NMRK2, SSR4, TYMP, ARPC1A, KLHL3, PNN, ZNF182, RPL7A, FLCN, DENND6B, NUP85, KYAT1, ACADL,
CBR1, RBM5, MRPL51, SULT1A1, U2AF1, PABPN1, RBM39, CSPP1, LGALS4, NDUFB7, RPS9, NMT2, APCS, TMEM208, SRSF4, ABHD14A, IRX2, GC, SERPINF2, RDH5, RPS10, MPC1, RPS27A, TCF7L1, IMP3,
CTSH, EPAS1, DMAC2, CRELD1, PDE4C, CFDP1, SMARCD2, PRDX4, DCTPP1, APOF, TIMM8A, NPC1, HSPB8, FAU, NGEF, NTRK3, IGFBP4, FRAS1, BRK1, GEMIN2, RPL24, SLC33A2, ZNF213, MRM1, ATP1B3,
JAZF1, MRPS24, RPLP1, TMEM259, GAPDHS, PHYHD1, SMIM1, PCBP2, COX7A2L, ATP5F1D, ACP1, ENPEP, RPL7, AFMID, FAH, NDUFA2, RPL35, PPIB, RPS13, NNMT, COX16, PTDSS1, CCT4, ZNF2, BAIAP2,
PCTP, MRPL48, OS9, ATP5MG, RPS11, PRCC, AURKAIP1, PCP4L1, HGFAC, AGXT, YBX3, FNDC4, TIMM17B, ALB, DHODH, EIF3I, MS4A12, TMEM11, MPG, MAST3, RPL21, PRPF38B, TTC39B, HMGB1, ACY1,
VWCE, GPT, MRPS7, GUCD1, ENHO, DDX5, SRA1, SRSF6, CCNT2, HSBP1L1, RPL38, SPATA2L, ABHD11, PIH1D1, EEF1B2, FBXL6, CFI, SLC13A2, GCGR, TCF25, ASPDH, PTTG1, EIF3F, COX17, ERCC5,
PTPRT, SDC2, IGBP1, TM2D3, CCT5, FABP1, NOTUM, GRPEL2, MLXIPL, OGT, WSB1, KLF10, KIF5A, IMPA1, ARFRP1, ATP23, STAU1, MCFD2, DHRS7, EXOSC5, MRPL9, HMG20A, HAO2, POFUT4, NME3,
BMP1, PHF19, SORBS3, SMOC1, DVL1, SGPP2, WDR45, NAA10, RPS19, OSGEP, CHMP2A, FRA10AC1, NDUFV2, DAD1, CSNK1G2, TMEM222, SHROOM1, BRCA2, TRIM24, SWI5, BRF1, MASP2, PRODH2, RBM33, HACL1,
AUP1, SCLY, MRPL41, SRGAP3, PLG, NEURL4, SH3GL2, ZNF574, KIN, GSTZ1, AKAP5, UQCRB, SLC38A2, LSM6, SLC25A20, POP1, FBXL12, CERKL, RACK1, CEBPB, ABCD2, NONO, CMTM8, RNF25, SIGIRR,
MRS2, PAF1, OTOA, SLC17A3, TGM1, LIPC, RRP1, PPP4R4, PDE6G, XAB2, LCAT, APOA1, SLC25A51, ANTKMT, NDUFA1, GTF2A2, DDT, SLC25A45, AHCY, MPRIP, RPS18, SLC19A2, OXA1L, NDUFA5, COPE,
RIDA, CABLES2, AFM, HNRNPA2B1, SCO2, PRPF40B, CHIC1, RPS3A, RBM22, PCYT2, FUT8, OAF, SMIM11, AGMAT, SAFB2, HAGH, NDUFA12, UQCRH, RHBDD2, HSPA8, UNC79, SPRYD4, CBX7, RAB9A, ASCC1,
CABLES1, FASTK, MRPS35, ASPSCR1, PIGX, SS18L2, SYF2, NR1H3, TRMT1, RNPC3, EIF3G, FAM110C, RPL11, RPL4, GRAMD1C, DDRGK1, CEP95, ZG16, TMEM59, TMEM9, GOT1, MAP1LC3B, GTF3C2, POLG, RPS15,
TEF, ENY2, PNISR, CEP131, RTF2, TMEM205, NOP53, GPCPD1, SNRNP70, ASPG, TLE2, DYNLRB1, RNF167, CCT7, ELMO3, USE1, C1orf53, ANKRD16, TXNDC15, AKAP1, PEX14, PDIA5, CRAT, BTF3, HPD,
CCNL2, METTL17, FPGS, USPL1, PRLR, AZGP1, RASGRP2, SIN3B, PEX6, SLC22A5, RPL27, SELENOK, MBL2, PDZK1, RUFY4, NIT1, RNASEH2C, RPS5, DHRS3, COL13A1, BCAT2, SLC25A28, PRR14, AAMP, SERPINA6,
CEP68, NUDT14, GRIK5, RPS8, SCRN2, ME3, IRF2BP1, CRADD, EIF3M, MTHFS, C8G, R3HDML, FGF1, RPL18A, COX5B, YTHDC1, OPTN, ITIH1, N4BP2L1, DMAP1, DLGAP1, ZCCHC8, DNAJC7, RPS28, FBXO31,
SLC29A1, MTERF3, GLS2, SLX9, KYAT3, RPL37A, ETFA, RNF5, XRCC3, GTF2H4, CCS, HEMK1, VTN, NLRP6, PHF5A, SDHAF2, ZNF496, RPL6, ACOT8, HSD11B1, ACY3, GNPTG, DNAJB1, NSA2, MRPL14,
TOB2, UROD, PSME2, TCP11L2, PRP4K, COL20A1, CYB5A, TIMM21, PHAX, AMIGO2, TNIK, EIF4E2, TSEN15, LINGO4, REN, MPZL2, EDF1, ALDH2, TAF15, RSRP1, PFDN5, MFSD2B, DGAT2, TAF1D, PLEKHA6,
HELB, PSMD9, STUB1, HSP90B1, HIC2, NR1I2, HYAL1, GALNT2, PPARGC1A, HNRNPM, NDUFA6, CDK10, PTCD2, DUS3L, EMG1, BRPF3, TCN2, FLAD1, ATP5PD, AS3MT, RBM10, PAH, RPS14, RPL28, ACRBP,
GTF2IRD2, EMC6, DERL2, EIF4A3, B3GAT3, RPS20, QTRT2, RPL23, THEM4, ZNF787, GPR180, SLC30A10, NSMCE3, PHAF1, GNE, ZNF235, FMO4, USF2, SHMT1, KIAA0040, CWF19L1, CBX3, TCF7, TMEM256, TK1,
ZBTB40, MRPL58, PMF1, ZNF221, AIMP1, CXCL12, SPAG7, RIBC1, TRAK1, AP4B1, UQCC6, TINAGL1, CCT8, UROC1, YJEFN3, SREK1, VPS28, ECI2, NDUFB5, NDUFA3, CAMK2N1, COX6C, ST3GAL5, RPS6, AMIGO1,
MRPL35, PWWP3A, RABGGTA, MED12L, KAT8, RPS15A, UBXN1, NDUFA7, AKAP8L, CUEDC2, CHRAC1, NDUFB10, WBP1L, SNRK, LUC7L, F10, SF3B1, MOSPD3, ATP5MC1, DDX47, ARRDC4, PROC, EMC7, CNBP, CDO1,
GABBR2, TRPV1, HSD17B8, MRPL11, CPN1, HEBP1, MIEF1, SLC25A47, CHD3, NPM1, HJURP, RPL35A, APOM, HAMP, NDUFAF8, KCNK10, CPSF4, EEF1D, U2AF1L4, FAM20A, DNAJC25, HMOX2, SLC38A3, TXNRD2, EN2,
MRPL47, CLASRP, PRKAB1, SLC7A6OS, MRPL2, SCNN1A, SLC39A5, PLCXD1, PPP1R11, CAMSAP3, PIM3, MMD, EIF2A, POR, SLC17A2, GCAT, YBX1, ZNF207, SDF4, SURF1, RPS21, RABL6, IFNAR2, NDRG2, SLC37A4,
MTRF1L, PCSK4, DECR2, SEC31B, AGT, PSMB10, RBPMS2, SLC35D3, NDUFS4, XPA, SYBU, C10orf143, KNG1, SLC30A3, GTF2B, IDO1, TAFA2, SDC4, ITGA2B, BCKDHA, PPIE, RPS4X, TCP1, NIT2, MRPL15,
FGA, TUBGCP3, TPST1, ZNF395, PROZ, FTCD, SDSL, ZNF276, CPSF4L, SALL1, PPP2R5A, SAT2, CHCHD10, MOCS2, CCDC137, TOMM22, MPND, TSC22D3, TMEM53, NUDT6, HERPUD1, TECR, RPL10A, UPB1, MRPL18,
SKIC2, CCNI, RPL31, SERPINC1, SLC16A5, PLEKHB1, THOC7, TMBIM4, MACROD1, ZNF598, PXMP2, TIAL1, UQCRQ, MICOS13, PANK1, BNIP3, TMEM201, LRFN4, NDUFS7, ANKRD2, ZAP70, CREBZF, CLTA, MTCH1, TRPT1,
ACAA2, METAP1D, SSR2, FCER2, H2AC19, RPS3, SH2B1, S100A13, ALX4, LYPLA2, ASL, ECSIT, ABCC6, EWSR1, TTC36, LIME1, HSD17B2, ZNHIT1, SRSF5, APEH, BCL7A, JTB, APOC4, MMS19, LAMTOR2,
CCDC163, DACT2, SLC25A34, AMDHD1, EMC10, TTI2, ACAD8, MYG1, PER2, ALDH8A1, TMEM266, POLR1C, CTCFL, METTL25B, NOL7, ATP5MK, ARAF, MRGBP, HINT2, PAN2, VEGFA, CFB, AHSG, GRK4, PARP6

Study: GSE200352
Link: https://rummageo.com/term-search?q=GSE200352
